Organism: Homo sapiens
Source: Enrichr library LINCS L1000 Chem Pert Consensus Sigs
Set type: genes differentially expressed after treatment with a drug or compound
Resource: https://maayanlab.cloud/sigcom-lincs/#/Download

Up-regulated or higher (248):
SLC39A8, RARRES2, HBB, TOR4A, SIK1, DCXR, MS4A4A, ABLIM3, EPB41L4B, CA4, MT1H, AHNAK2, ADH5, GADD45B, ASPN, SLPI, IFI27, GRAMD2B, SPTSSA, TMEM176B, FGFR3, FSTL3, CP, SORT1, CAPN1,
TMEM50B, BCR, FXYD1, CEBPD, MUC1, BIRC3, NDUFA7, GAS6, YIF1A, RPS5, DDIT4, ACAA2, PER1, EPHX1, POLR2I, TPGS2, HSD11B2, MUC16, ECM2, MRPL57, RPA3, FTH1, NDUFB7, S100A2, ZFP36L2,
APBB2, TRIM29, ADIRF, TMEM100, UGT2B28, SUGCT, MRPS16, MT1X, TEK, MYO1D, BDH1, CD163, PCK2, ALCAM, GPRC5A, CRYL1, S100A8, CYB5A, C3, JADE2, SLA, SLC31A2, IFITM3, COX5B, MT1F,
SQOR, GJA1, RNASE1, BLVRB, FAM107A, GADD45A, NAMPT, MOCOS, NMRK1, RPS6KA2, PSMA6, SCNN1A, SSR3, CRIP2, CHEK2, SERPING1, PELI1, C1QB, PLGRKT, MT1M, SAP30, CD14, AREG, MKNK2, MME,
BIK, MSR1, PALMD, KLF6, S100A9, GAS2L1, STOM, MMD, GLUL, CYP2J2, CCNE2, CPM, TNFSF10, PID1, DEPTOR, ZBTB16, UPP1, FBLN1, LOX, NEBL, ARL4A, SLC19A2, P4HA2, TNS3, ASS1,
KLF9, BTG3, SCEL, LYRM1, TXNDC9, NFIL3, PLAT, RAPGEF5, ADGRF5, APOE, EMP2, F3, NFKBIA, SLCO4A1, CRK, LRRC17, MPC1, CAVIN2, CYCS, TMT1A, PLAAT3, STN1, CBS, LIPA, HACD2,
SYBU, BCL2L1, GCHFR, LYPLA1, SERPINA1, MT1E, MT1HL1, CAV2, FPR1, ZFP36, PIGP, MGST3, DUSP1, SELENOP, C1QA, EMP1, CYP4B1, EFEMP1, NAT1, MAOA, TRAPPC2L, RHOB, C5AR1, CXCL2, AOX1,
IFITM1, IL1R1, GOLT1B, B3GNT2, THBS1, MYO1B, PDK4, COBLL1, GLRX, SERPINE1, ANO10, IFITM2, MCL1, PON3, AKR1C3, CEBPB, CFD, MPST, CD9, HILPDA, NMU, MSLN, PDLIM1, DDT, BHMT,
GADD45G, PLIN2, ALOX5, ECI1, IDH2, TLE1, PRDX2, TST, TIMM9, FOSL2, ADH1B, NNMT, ITGB4, CDK2AP2, ACTA2, DNAJB9, CHST15, NDUFA6, TMEM176A, SAR1B, VSIG4, PEX11A, CD74, SDC1, TGFBR2,
DEPP1, MMP19, SHC1, EHF, ENPP4, EPHB2, F13A1, FKBP5, MRPL40, MRPL15, NEDD9, CSTA, CDKN1C, LEFTY1, RGS2, SERPINF1, TSC22D3, MT1G, DCN, CLIC5, RGCC, TP53I3, EPCAM

Down-regulated or lower (243):
ABCC1, ABCC4, ABCC5, ADAM23, ADO, AHI1, AKAP8, AKR1B10, ALDH1A2, ALDH1A3, AMPD3, ANKRD10, ANKRD11, ANXA10, APOBEC3B, ARHGAP17, ARHGAP29, ARID4B, ARMCX6, ATP9A, AZU1, BCHE, BCL11B, BCL2L14, BEX1,
BEX3, BHLHE40, BICC1, BMP2, BRD2, BRD8, CACNA1A, CADM1, CALML3, CBX6, CCDC28B, CCL19, CCL2, CCL21, CCN1, CCR7, CD1E, CD200, CD40, CDKN2AIP, CELF1, CENPF, CKAP4, CLEC11A, COL15A1,
COL9A2, COTL1, CSAD, CX3CR1, CXCL1, CXCL5, CXCL6, CXCL8, DDX47, DKC1, DLD, DLX2, DMXL2, DNAJA3, DOCK10, DRAP1, DUOX2, EFHD2, EGR2, EPB41L2, FAM117A, FAM13B, FNBP1, FNBP4, FOSL1,
FUS, GABBR1, GAD1, GAL, GALNT7, GEM, GNG11, GOLGA8A, GOLGA8H, GRB10, GREM1, HAS2, HBEGF, HHEX, HMGA1, HMGCS1, HMOX1, HNRNPA1, HNRNPM, HOXA10, HSPA1A, HSPB8, IARS2, ID2, IER3,
IGF2BP3, IGFBP3, IGSF3, IKBKE, IKZF1, IL11, IL13RA2, IL1RN, IRF8, ITPRID2, KDM3A, KIF14, KIF20A, KLK3, KPNB1, LAMA4, LEF1, LGALS2, LIMA1, LPXN, LUC7L3, MAGEA1, MAGEA12, MAGEA3, MAGEA4,
MAGEA6, MAPKBP1, MARCKS, MATN2, MBP, ME1, MED1, MIA, MLLT3, MMP1, MMP12, MMP7, MMP9, MSL1, MSX1, MTCL1, NAA15, NAP1L2, NDC80, NEFH, NELL2, NFASC, NOP2, NOTCH2NLA, NOVA1,
NPIPA1, NPTX1, NR3C1, NRXN3, NTS, NXF1, PBX1, PCP4, PCSK1, PDE10A, PDGFA, PFKM, PFKP, PIK3CD, PILRB, PLAC8, PLCB4, PLK2, PMP22, PNMA1, POLG2, PPP1R12A, PRKACB, PRKCB, PROM1,
PRUNE2, PSRC1, PTBP2, PTCH1, QPCT, RAP1GAP, RBM25, RDH11, REV3L, RIPK4, RNASE2, RNASE3, RNF128, RUBCNL, RUFY3, RUNX3, SACS, SCAF4, SCG2, SCG5, SCGN, SDC2, SERPINB2, SERPINE2, SFRP1,
SH2B3, SLC7A11, SMAD3, SNAP25, SOX4, SOX9, SPATA20, SPDL1, SPHK1, SPINK2, SPOCK1, SQSTM1, SSH1, STK32B, SYNJ2, SYNM, SYNRG, TARDBP, TARP, TBC1D4, TBX3, TCERG1, TENT5A, TESC, TEX10,
TFF1, TFF2, TFF3, TLE4, TMEM158, TNC, TNFRSF25, TNPO1, TPI1, TSPAN8, TUBA1A, TYMS, USP47, VAMP1, WNT5A, ZC3H11A, ZNF266, ZNF45

Gene list: Ciclesonide
